Gene set: CPC014 A375 6H-stock2s-79598-10.0
Species: Homo sapiens
Database: Enrichr library LINCS L1000 Chem Pert
Set type: genes differentially expressed after treatment with a drug or compound
Resource: https://clue.io/

Up-regulated or higher (18):
- ABHD2 (abhydrolase domain containing 2, acylglycerol lipase)
- AKT1 (AKT serine/threonine kinase 1)
- CCR9 (C-C motif chemokine receptor 9)
- CDKN2D (cyclin dependent kinase inhibitor 2D)
- CHRNG (cholinergic receptor nicotinic gamma subunit)
- DIPK2B (divergent protein kinase domain 2B)
- DRD1 (dopamine receptor D1)
- ERG (ETS transcription factor ERG)
- GBE1 (1,4-alpha-glucan branching enzyme 1)
- ITGB3 (integrin subunit beta 3)
- KAT7 (lysine acetyltransferase 7)
- KHDRBS3 (KH RNA binding domain containing, signal transduction associated 3)
- KLHL35 (kelch like family member 35)
- MTCL1 (microtubule crosslinking factor 1)
- NR2F6 (nuclear receptor subfamily 2 group F member 6)
- PNLIPRP2 (pancreatic lipase related protein 2 (gene/pseudogene))
- PTK2B (protein tyrosine kinase 2 beta)
- ST3GAL6 (ST3 beta-galactoside alpha-2,3-sialyltransferase 6)

Down-regulated or lower (17):
CD320, COG7, DLK2, DYNLL1, EFCAB11, EPAS1, GNB5, IDUA, ITGB4, LDHC, MICALL1, OPLAH, OXCT1, PARP1, PTPN1, WASF3, ZNF862
